MCF7 PFI-1 1ΜM 24H
Homo sapiens, Enrichr library Sciplex Drug Perturbation Signatures 2025

Set type: genes differentially expressed after treatment with a drug or compound
Resource: https://jaspar.elixir.no/

Up-regulated or higher (499):
AAGAB, ABCB9, ABCC5, ABHD12, ABHD2, ABL1, ACAP2, ACTR2, ACYP2, ADARB1, ADGRA3, ADIPOR2, AFTPH, AGR2, AHSA1, AKAP13, ALG13, ANKRD26, AP2S1, APBB2, API5, APLP2, APPBP2, APRT, ARFIP1,
ATF7IP2, ATL2, ATMIN, ATOSA, ATP1B3, ATP2B1, ATP5F1E, ATP5MJ, ATP6V0B, ATP8B1, ATP8B2, ATXN1, AUTS2, B2M, BASP1, BAZ1B, BBLN, BCAS2, BCAS4, BCKDHB, BIRC6, BRD2, BSG, BTBD7, CA12,
CALCR, CALM1, CAMKMT, CBX5, CCDC138, CERS6, CHEK2, CHKA, CHSY1, CKAP5, CLEC16A, CLSTN1, CLTC, CMSS1, CNNM4, CNOT4, CNPY2, COBL, COX5B, CPNE3, CRK, CRY2, CSDE1, CSE1L, CSNK1A1,
CSNK1G3, CSPP1, CTNNA1, CTNND2, CYBA, CYFIP1, CYP20A1, DAD1, DCDC2, DCXR, DENND4A, DENND5B, DENR, DIAPH1, DIDO1, DNAJC1, DNAJC16, DNAJC5, DOCK1, DOP1B, DPP3, DSTN, DTWD2, DYRK1A, EDEM3,
EEF2, EEFSEC, EFR3B, EID1, EIF2B3, EIF3H, EIF4G1, ELOF1, ELOVL7, ELP2, ELP4, ENO1, ENSA, EPB41L3, EPB41L5, ERBB4, ERC2, ESYT2, ETF1, EVL, EXOC6, EXOC6B, FAF1, FAM120AOS, FAM13B,
FAM168B, FAM222B, FAM234A, FBXO31, FBXW7, FGD6, FKBP4, FKTN, FNBP1, FNBP4, FTH1, FUT8, G3BP1, GALNT15, GANAB, GAPDH, GAPVD1, GART, GDF11, GLG1, GLYR1, GNAI2, GNB1, GOLGA4, GOLGB1,
GPAA1, GPATCH2, GPHN, GPRC5A, GRHL2, GSK3B, GTF3C1, GXYLT1, H2AC6, H2AZ2, H3-3B, HADHA, HEATR5B, HELZ, HERC1, HILPDA, HMGB1, HNRNPC, HOMER1, HOOK2, HS6ST1, HS6ST3, HSP90AA1, HSPD1, IFT88,
IGF1R, ILF3, IMMT, INTS2, INTS8, ITCH, ITPR2, IWS1, JPT1, KAT6B, KATNIP, KDM4B, KDM4C, KIAA0319L, KIAA0513, KIAA1958, KIF5B, KLHL28, KMT5B, KPNA1, KPNA6, KRT18, KRT19, KRT8, LAMC1,
LARGE1, LARP4, LCOR, LOC102724023, LOC112694756, LPCAT3, LRBA, LRCH3, LRP11, LRPAP1, LYRM2, MACF1, MACO1, MACROD2, MAGT1, MAP2K1, MAP3K3, MAPK8, MARK3, MBOAT1, MBOAT7, MED13, MED29, MGA, MICU2,
MIPEP, MLXIP, MRFAP1, MRPL13, MRTFB, MTDH, MTFR1, MTMR12, MXD4, MYCBP2, MYO10, MYO9A, MYOF, NAA25, NBAS, NBEA, NBEAL1, NCOA3, NECAB1, NFAT5, NIN, NMD3, NQO1, NR2F2, NR6A1,
NT5C2, NUDCD3, NUP160, NUP188, NUP210L, OAZ1, OGDH, OLA1, PABPC1, PAG1, PALS1, PANK3, PAPOLA, PATJ, PBX1, PCNX1, PCYOX1, PDPR, PHB1, PHF20, PHGDH, PHKG2, PHPT1, PI4KA, PICALM,
PIEZO1, PIGL, PIP5K1A, PKIB, PKM, PKN2, PKP4, PLD3, PLEKHA7, PLXND1, POLR2L, PPDPF, PPFIA1, PPM1E, PPP1R12A, PPP1R12B, PPP1R13B, PPP3CA, PPP6C, PPP6R3, PREX1, PRKCA, PRKD2, PRPF8, PRRT3,
PSMA7, PSMD6, PSMD8, PSME4, PSPC1, PTCD3, PTK2, PTPN1, PTPN13, PTTG1IP, PUS7, PXMP2, QSOX1, RAB30, RABEP1, RABEPK, RABGAP1, RABGAP1L, RAD51C, RALGAPA2, RARS1, RBFOX2, RBM14-RBM4, RBM4, RBM6,
RBMX, RERE, RHOBTB3, RHPN2, RMND1, RNF114, RNF150, RNFT1, RNFT2, RNPS1, RPL12, RPL13A, RPL18, RPL27, RPL28, RPL4, RPL6, RPL8, RPLP0, RPLP1, RPN2, RPS16, RPS17, RPS19, RPS2,
RPS20, RPS21, RPS29, RPS3, RPS6KA5, RPS6KB1, RPSA, RTN3, SCLT1, SDC4, SDCCAG8, SEC23IP, SEC24B, SEC61A1, SEPTIN6, SEPTIN9, SET, SETD1B, SEZ6L2, SGPP1, SH3BGRL, SHROOM2, SIN3A, SLC12A2, SLC19A1,
SLC25A1, SLC30A5, SLC38A1, SLC39A6, SLC6A4, SMAD3, SMARCA4, SMG1, SMG7, SMYD3, SNRNP70, SNX5, SOD1, SORT1, SOX4, SPAST, SPG7, SPTSSB, SQLE, SQSTM1, SRRM2, SSH2, ST3GAL1, STAT3, STAU1,
SUSD6, SYNCRIP, SYTL2, SZRD1, TAF15, TAF3, TAOK3, TASOR2, TBC1D16, TBCE, TCAIM, TCF25, TCFL5, TEAD1, TET3, THOC2, THOC7, TLE3, TM7SF2, TMBIM6, TMED8, TMEM120B, TMEM165, TMEM64, TMOD3,
TMSB10, TMTC2, TNRC18, TNRC6C, TNS3, TOB1, TOR1AIP1, TOR1AIP2, TP53INP1, TPD52L1, TPM3, TRA2B, TRAPPC12, TRAPPC9, TRIM28, TRIM33, TRIM37, TRIO, TRPS1, TSC22D2, TSG101, TSPAN13, TTC1, TTC3, TUBD1,
TUBGCP5, TYK2, TYW1B, UACA, UBAP1, UBE2E2, UBE2G1, UBE2O, UBL4A, UBP1, UBR3, UBR5, UBXN4, UGDH, UGGT1, USP32, USP34, VEZT, VIRMA, VMP1, VPS53, VPS72, WAC, WARS1, WDR33,
WDR45, WDR6, WNK1, WWOX, WWP1, XBP1, XPO6, XRN2, YY1, ZC2HC1A, ZC3HAV1, ZHX3, ZKSCAN1, ZNF217, ZNF518A, ZNF609, ZNF75A, ZNF782, ZNF800, ZNRF3, ZRANB3, ZSWIM5, ZSWIM6, ZXDC

Down-regulated or lower (499):
ABAT, ABCA12, ABLIM1, ABR, ACTN4, ADAM17, ADAMTS19, ADAR, ADCY1, ADGRV1, AFDN, AFG2A, AGAP1, AGO2, AHCYL2, AK1, AKR1C2, ALCAM, AMZ1, ANK3, ANKIB1, ANKRD12, ANKS1A, ANKS1B, ANP32B,
ANXA2, APOD, AREG, ARFGEF1, ARHGAP10, ARHGEF3, ARID4B, ARID5B, ARL15, ARMC9, ASXL1, ATP2B4, ATP2C2, ATP6V1G1, ATP8A2, ATP9A, ATRNL1, ATXN7, ATXN7L1, B4GALT1, BAG3, BAZ2B, BCAP31, BCAS1, BCAS3,
BCL2, BCL9L, BICD1, BMP7, BPTF, BRCA1, BRIP1, BRWD1, BTG1, CACNG4, CALR, CAMK1D, CAMK2G, CAPN8, CAPZA1, CARMIL1, CASK, CAV1, CCDC170, CCN5, CCND1, CCSER1, CD44, CD47, CD9,
CDK19, CDKAL1, CEACAM5, CEACAM6, CELSR2, CEP350, CFLAR, CHD1, CHD4, CHD6, CLASP1, CLIC1, CLIP1, CLSTN2, CLTB, CMIP, CNKSR3, COL4A5, COL5A1, COMMD10, COX6C, CPA6, CPEB3, CRADD, CRIP2,
CRYBG1, CTBP2, CTPS2, CTSD, CUEDC1, CUL3, CUX1, CYB561, CYRIB, DAAM1, DAND5, DDAH1, DDX6, DENND1A, DEPDC5, DEPTOR, DHDDS, DHTKD1, DIAPH2, DLG5, DNAAF9, DNAJC11, DNAJC22, DNMBP, DOCK6,
DSCAM, DSG2, DSPP, DST, DTNA, DYNC1H1, DYNC2I2, ECHDC2, EEIG2, EIF2AK2, EIF3A, EIF4B, ELK4, EML1, EMP2, ENTREP1, EPC1, EPC2, EPHA4, EPHA6, ERBB3, ERBIN, ESR1, ETV6, EXOC4,
FAF2, FAM168A, FBP1, FBXL17, FBXO11, FBXO22, FDPS, FGF12, FHIP1A, FLNA, FMN1, FOXK2, FOXN3, FREM2, FRMD3, FXYD3, FZR1, GABPB1, GABPB2, GALNT6, GALNTL6, GATA3, GATAD1, GBE1, GFRA1,
GLRA3, GNAS, GNGT1, GPATCH8, GRTP1, GSE1, GTF2IRD1, HCFC1, HDAC8, HDGF, HECTD1, HECW2, HEXA, HIP1, HIPK2, HMCN1, HNRNPUL1, HS3ST3A1, HSH2D, HSP90B1, HSPB1, IBTK, IFI27, IFI6, IFITM3,
IGFBP2, IGFBP4, IGFBP5, IGSF1, IMMP2L, INHBA, INPP4B, INTS6, IQANK1, IQGAP1, IRS1, ISG15, ITGA2, ITGAV, ITGB4, ITPRID2, JARID2, KATNBL1, KDELR1, KDM2B, KDM5B, KIAA1217, KIAA1671, KIF16B, KMT2A,
KRT80, KSR2, KYNU, LARP4B, LDLR, LDLRAD4, LGALS3BP, LITAF, LLGL2, LMNA, LMNB2, LONRF2, LOXL2, LPP, LRMDA, LRP1B, LTAP1, LTBP1, LTBP3, LURAP1L, LYPD3, LYPD6B, MACC1, MACROD1, MALRD1,
MAML3, MAP3K20, MAP3K5, MAP4K5, MAPK3, MAST4, MAVS, MB21D2, MBD5, MBTPS1, MCM9, MDM2, MECOM, MED13L, MEIS1, MGP, MKI67, MKLN1, MLLT10, MMP12, MMP16, MRTFA, MSH2, MSI2, MTA3,
MUC1, MUC16, MUC5B, MYH14, MYO16, MYO18A, MYO1B, MYO1E, MYO5C, MZT2A, NAA15, NAALADL2, NALF1, NAV1, NAV2, NCAM2, NCKAP5, NCOA2, NCOR1, NDUFA1, NEMF, NFATC2, NFX1, NHP2, NHS,
NHSL1, NIPAL2, NOS1AP, NPAS3, NR1H2, NRCAM, NRP1, NSD1, NSD2, NSMCE2, NUCKS1, NUMA1, NUP107, NUP153, ORAI2, OSBPL9, PACS1, PALLD, PAPSS2, PARD3, PARD6B, PARP14, PBX3, PCDH7, PDE7A,
PDXK, PERP, PFN1, PGR, PHACTR4, PHF14, PHIP, PHLDA3, PIK3CB, PIP4K2A, PITPNC1, PLEC, PLEKHA6, PLIN3, PLXDC2, PLXNA4, PMEPA1, PPCDC, PPM1B, PPP2R5E, PRICKLE2, PRLR, PRR11, PRXL2A, PTPN21,
PTPRG, PUM2, QKI, R3HCC1L, RAB11FIP1, RAB31, RAD18, RAD21, RAD51B, RANGAP1, RASGEF1B, RASGRP1, RASSF8, RBM39, RBM47, REPS1, RERG, REXO2, RFWD3, RGS12, RILPL1, RIN2, RNF130, RNF213, RNGTT,
ROCK1, RORA, RPL15, RPL27A, RPRD2, RPS11, RPS13, RPS27A, S100A10, S100A11, SAMD12, SCARB2, SCMH1, SCUBE2, SDK1, SEC11A, SEC23A, SEMA3B, SEMA3C, SENP6, SEPTIN11, SERINC5, SERPINA3, SETBP1, SFXN2,
SGCG, SGMS1, SH3BP5, SHANK2, SIDT1, SIPA1L1, SLC1A5, SLC24A3, SLC25A24, SLC25A43, SLC6A14, SLC7A2, SLC7A5, SLC9A2, SLCO3A1, SMC4, SNX27, SNX29, SOS1, SOS2, SPATS2, SPNS1, SPTBN2, STARD10, STAT1,
STK24, STRN3, STX16, SUCLG2, SUCO, SULF2, SUPT20H, SYNE2, SYT1, SYT12, TAB2, TANC2, TAPBP, TBC1D32, TBC1D5, TBC1D9, TBL1X, TBL1XR1, TCEAL4, TENM3, TET2, TFF1, TFF3, TGFB2, THRB,
THSD4, TLK2, TM9SF3, TMC4, TMCC1, TMED10, TMEM117, TMEM164, TMPO, TMPRSS4, TMSB4X, TOM1L1, TPM4, TRERF1, TRIM56, TRIP11, TRIP12, TRIQK, TRPM7, TTC7A, TTLL10, TUBB, UBC, UBL3, UBTF,
UNC13D, UNK, USP15, USP37, UVRAG, VAV3, WAPL, WASF2, WASHC5, WDFY3, WEE1, WIPF1, WWC1, XPO1, XRCC5, ZBTB4, ZBTB7A, ZDHHC20, ZFAND3, ZFP36L1, ZHX2, ZMYND8, ZNF292, ZNF37A
